hesperidin-2648
Homo sapiens, Harmonizome dataset CMAP Signatures of Differentially Expressed Genes for Small Molecules

Set type: small molecule perturbation
Association: gene-small molecule associations by differential expression of gene following small molecule perturbation
Measurement: gene expression by microarray

Increased expression (98):
- LRRFIP1 (LRR binding FLII interacting protein 1)
- ZNF500 (zinc finger protein 500)
- CDC42EP1 (CDC42 effector protein 1)
- CEACAM5 (CEA cell adhesion molecule 5)
- MPL (MPL proto-oncogene, thrombopoietin receptor)
- ATP2B4 (ATPase plasma membrane Ca2+ transporting 4)
- CAMK2B (calcium/calmodulin dependent protein kinase II beta)
- XYLT1 (xylosyltransferase 1)
- PPP1R14D (protein phosphatase 1 regulatory inhibitor subunit 14D)
- CD70 (CD70 molecule)
- CLCA1 (chloride channel accessory 1)
- ZNF134 (zinc finger protein 134)
- IQSEC2 (IQ motif and Sec7 domain ArfGEF 2)
- LAMC2 (laminin subunit gamma 2)
- PRMT2 (protein arginine methyltransferase 2)
- RGS10 (regulator of G protein signaling 10)
- CTDSPL (CTD small phosphatase like)
- PCM1 (pericentriolar material 1)
- PTGDS (prostaglandin D2 synthase)
- PCDHB8 (protocadherin beta 8)
- MCM3AP (minichromosome maintenance complex component 3 associated protein)
- EEF2KMT (eukaryotic elongation factor 2 lysine methyltransferase)
- HSDL2 (hydroxysteroid dehydrogenase like 2)
- SLIT1 (slit guidance ligand 1)
- VASH2 (vasohibin 2)
- PCDH12 (protocadherin 12)
- GGA1 (golgi associated, gamma adaptin ear containing, ARF binding protein 1)
- KCNS1 (potassium voltage-gated channel modifier subfamily S member 1)
- FLJ22184
- DLC1 (DLC1 Rho GTPase activating protein)
- ZKSCAN1 (zinc finger with KRAB and SCAN domains 1)
- C10orf95 (chromosome 10 open reading frame 95)
- NOS1 (nitric oxide synthase 1)
- CCDC71 (coiled-coil domain containing 71)
- BAZ1B (bromodomain adjacent to zinc finger domain 1B)
- PTPRU (protein tyrosine phosphatase receptor type U)
- CA9 (carbonic anhydrase 9)
- PLCG2 (phospholipase C gamma 2)
- KRT17 (keratin 17)
- AMPD3 (adenosine monophosphate deaminase 3)
- GUSBP3 (GUSB pseudogene 3)
- ELP6 (elongator acetyltransferase complex subunit 6)
- EYA4 (EYA transcriptional coactivator and phosphatase 4)
- UTP25 (UTP25 small subunit processome component)
- ACAN (aggrecan)
- SYMPK (symplekin scaffold protein)
- DOK1 (docking protein 1)
- EPB41L4B (erythrocyte membrane protein band 4.1 like 4B)
- CRIP1 (cysteine rich protein 1)
- TMEM53 (transmembrane protein 53)
- SLC35F5 (solute carrier family 35 member F5)
- RRP12 (ribosomal RNA processing 12 homolog)
- FAXDC2 (fatty acid hydroxylase domain containing 2)
- DOCK10 (dedicator of cytokinesis 10)
- MST1R (macrophage stimulating 1 receptor)
- SEC14L2 (SEC14 like lipid binding 2)
- IL1B (interleukin 1 beta)
- ABCC3 (ATP binding cassette subfamily C member 3)
- ARHGAP33 (Rho GTPase activating protein 33)
- ZNF609 (zinc finger protein 609)
- ZCCHC24 (zinc finger CCHC-type containing 24)
- LZTS3 (leucine zipper tumor suppressor family member 3)
- KRT24 (keratin 24)
- C2orf68 (chromosome 2 open reading frame 68)
- JUN (Jun proto-oncogene, AP-1 transcription factor subunit)
- HR (HR lysine demethylase and nuclear receptor corepressor)
- ELOA2 (elongin A2)
- TRMT9B (tRNA methyltransferase 9B (putative))
- NCR2 (natural cytotoxicity triggering receptor 2)
- HSF2BP (heat shock transcription factor 2 binding protein)
- PAFAH2 (platelet activating factor acetylhydrolase 2)
- DVL2 (dishevelled segment polarity protein 2)
- LRIG1 (leucine rich repeats and immunoglobulin like domains 1)
- FLJ21369
- ANXA11 (annexin A11)
- ZNF137P (zinc finger protein 137, pseudogene)
- BMP2K (BMP2 inducible kinase)
- TBC1D19 (TBC1 domain family member 19)
- RPL10 (ribosomal protein L10)
- RARA (retinoic acid receptor alpha)
- OAS2 (2'-5'-oligoadenylate synthetase 2)
- AP3B2 (adaptor related protein complex 3 subunit beta 2)
- DMC1 (DNA meiotic recombinase 1)
- MYBPC3 (myosin binding protein C3)
- ARID5A (AT-rich interaction domain 5A)
- NCOA2 (nuclear receptor coactivator 2)
- HEG1 (heart development protein with EGF like domains 1)
- SLIT2 (slit guidance ligand 2)
- KDM5A (lysine demethylase 5A)
- HAO2 (hydroxyacid oxidase 2)
- LEPR (leptin receptor)
- OSGIN1 (oxidative stress induced growth inhibitor 1)
- FAM131A (family with sequence similarity 131 member A)
- ITGA10 (integrin subunit alpha 10)
- ABHD17B (abhydrolase domain containing 17B, depalmitoylase)
- IL2RB (interleukin 2 receptor subunit beta)
- AP2A2 (adaptor related protein complex 2 subunit alpha 2)
- IZUMO4 (IZUMO family member 4)

Decreased expression (99):
NFKBIL1, TRMT2A, LSM14B, FKBP10, NT5DC3, ADCY6, EFNA3, CGA, DNAJC7, MAFB, PRICKLE3, CD1A, DAGLA, RAB3D, ITPKB, NOCT, ZNF816, DDX50, ZBTB48, ASH1L, ABCA12, LYPD1, LY6G6C, FOXRED2, RNF122,
STX1A, DDX6, LINC00339, TRABD, TRAPPC14, HERC6, GATB, EHMT1, DNAJC28, POLL, FKBP5, USP20, CTDP1, C19orf73, KRT13, TUBA3C, TSC22D4, MRM1, KAZALD1, OASL, PADI1, CRYBB2P1, SLC17A5, NPM3, MAP4K2,
CD34, ZNF668, VEGFB, RAC3, INTS9, WDR4, RCN1, OR7E156P, ADPRM, C5AR2, CD79B, NUS1P3, CCDC134, TNFRSF14, SPINK5, GAMT, ALG12, MAP3K2, PLEKHB1, TICAM1, NKX3-2, ABL2, RNF126P1, WDR91, NRSN2,
KRI1, STK16, KREMEN2, KLHL25, HTR1E, XAB2, CHST11, RNF146, TIMM50, SLC2A8, DGAT1, CCDC9, PMEL, TAF15, ZNF324, SDC3, MBTPS2, CHKB, TRIM25, F3, BMP4, GEMIN8, RARRES2, SERPINF1
